CPC013 A549 24H-BRD-K43581698-10.0
Homo sapiens, Enrichr library LINCS L1000 Chem Pert

Set type: genes differentially expressed after treatment with a drug or compound
Resource: https://clue.io/

Up-regulated or higher (57):
- AAGAB (alpha and gamma adaptin binding protein)
- AHCYL2 (adenosylhomocysteinase like 2)
- AKIRIN2-AS1
- AKR1A1 (aldo-keto reductase family 1 member A1)
- ALDH7A1 (aldehyde dehydrogenase 7 family member A1)
- ALOX5AP (arachidonate 5-lipoxygenase activating protein)
- AP1M2 (adaptor related protein complex 1 subunit mu 2)
- ASB4 (ankyrin repeat and SOCS box containing 4)
- ASF1A (anti-silencing function 1A histone chaperone)
- ATP2B2 (ATPase plasma membrane Ca2+ transporting 2)
- BBLN (bublin coiled coil protein)
- CCDC92 (coiled-coil domain containing 92)
- CCHCR1 (coiled-coil alpha-helical rod protein 1)
- CCNC (cyclin C)
- CD63 (CD63 molecule)
- CD81 (CD81 molecule)
- CHML (CHM like Rab escort protein)
- CLCNKB (chloride voltage-gated channel Kb)
- COPS7B (COP9 signalosome subunit 7B)
- CR2 (complement C3d receptor 2)
- CUL4B (cullin 4B)
- CUL5 (cullin 5)
- DDX31 (DEAD-box helicase 31)
- DOCK6 (dedicator of cytokinesis 6)
- FGA (fibrinogen alpha chain)
- FPGS (folylpolyglutamate synthase)
- FRY (FRY microtubule binding protein)
- HMOX1 (heme oxygenase 1)
- IFT122 (intraflagellar transport 122)
- IL12A (interleukin 12A)
- INPP5K (inositol polyphosphate-5-phosphatase K)
- ITSN1 (intersectin 1)
- ITSN2 (intersectin 2)
- KCNQ2 (potassium voltage-gated channel subfamily Q member 2)
- KIF5B (kinesin family member 5B)
- KRT4 (keratin 4)
- LCN2 (lipocalin 2)
- LHCGR (luteinizing hormone/choriogonadotropin receptor)
- LHX1 (LIM homeobox 1)
- LONP2 (lon peptidase 2, peroxisomal)
- MAPRE3 (microtubule associated protein RP/EB family member 3)
- NOS2 (nitric oxide synthase 2)
- PLXNA1 (plexin A1)
- PODXL (podocalyxin like)
- PTPRJ (protein tyrosine phosphatase receptor type J)
- RFX1 (regulatory factor X1)
- SERPINB3 (serpin family B member 3)
- SLC38A6 (solute carrier family 38 member 6)
- SNCA (synuclein alpha)
- SPPL2B (signal peptide peptidase like 2B)
- TCF7 (transcription factor 7)
- UTP25 (UTP25 small subunit processome component)
- WASHC3 (WASH complex subunit 3)
- WFDC8 (WAP four-disulfide core domain 8)
- WWOX (WW domain containing oxidoreductase)
- XRCC4 (X-ray repair cross complementing 4)
- ZNF148 (zinc finger protein 148)

Down-regulated or lower (26):
- IGHM (immunoglobulin heavy constant mu)
- NPBWR2 (neuropeptides B and W receptor 2)
- DHRS12 (dehydrogenase/reductase 12)
- MAP3K4 (mitogen-activated protein kinase kinase kinase 4)
- ZNF586 (zinc finger protein 586)
- ARHGAP15 (Rho GTPase activating protein 15)
- CASP1 (caspase 1)
- H4C4 (H4 clustered histone 4)
- ETV5 (ETS variant transcription factor 5)
- AMBN (ameloblastin)
- FMO2 (flavin containing dimethylaniline monoxygenase 2)
- PRKAR1B (protein kinase cAMP-dependent type I regulatory subunit beta)
- BBS9 (Bardet-Biedl syndrome 9)
- FEV (FEV transcription factor, ETS family member)
- CDC42EP1 (CDC42 effector protein 1)
- ELF5 (E74 like ETS transcription factor 5)
- CORO1A (coronin 1A)
- FSTL3 (follistatin like 3)
- PSORS1C2 (psoriasis susceptibility 1 candidate 2)
- ALG6 (ALG6 alpha-1,3-glucosyltransferase)
- ATP6V0E2 (ATPase H+ transporting V0 subunit e2)
- CYP1A1 (cytochrome P450 family 1 subfamily A member 1)
- SNHG20 (small nucleolar RNA host gene 20)
- ERG (ETS transcription factor ERG)
- PRKAR1A (protein kinase cAMP-dependent type I regulatory subunit alpha)
- CHD7 (chromodomain helicase DNA binding protein 7)
